CB-13-ZM96_10uM
Homo sapiens, Harmonizome dataset NIBR DRUG-seq U2OS MoA Box Gene Expression Profiles

Dose=10uM, 5-chloro-N2-(4-(1-cyclopropylpiperidin-4-yl)-2-fluoro-5-methylphenyl)-N4-(5-methyl-1H-pyrazol-3-yl)pyrimidine-2,4-diamine (Novartis, 44612496)

Link: https://pubchem.ncbi.nlm.nih.gov/compound/44612496
Set type: drug perturbation
Association: gene-drug perturbation associations by differential expression of gene following drug perturbation
Measurement: gene expression by RNA-seq

Increased expression (89):
MT2A, TIMP1, ESM1, EIF4EBP1, HRNR, IL33R, CCN2, HSPA1A, KRT18, KRT6A, YBX3, MYL12B, HMGA1, CSNK1E, ATF4, PMEPA1, MYCT1, NNMT, SZRD1, TMSB10, RHOF, SLC1A5, ROBO4, SNU13, RPL37,
PDLIM4, FAU, CCND2, RPLP2, SDC4, SLC25A52, CXCL8, ZNF593, EBNA1BP2, SSR3, CD59, TRIB3, KISS1, PHLDA2, RPL36AL, RPL38, RNF7, ZNRD2, DNMBP, YWHAB, YKT6, RPL35, SMAGP, ASNS, PHACTR3,
GLRX, SOX8, LY6E, CXCL3, ATP6V0B, RPL22, SPNS1, MUC2, PCDH7, KRT17, CDPF1, RPL4, GABARAPL1, CYP4F3, RPS2, SLC3A2, PTPN7, PFDN2, EMG1, COA4, ARHGAP22, GSTO1, UPP1, ADRM1, CUTC,
SMIM13, PHC2, TXNL4A, ZNF207, RPL12, ZFP69B, FBXL13, OSER1, SYTL3, SLC52A2, ANKRD11, PXDN, TOMM5, SLC38A1

Decreased expression (145):
DHRS2, HSPB1, TUBB, EDN2, SERPINH1, CRYAB, TPM1, TMSB4X, CALR, STMN1, RRM2, MAGED1, PDLIM1, MCM7, CLU, TPI1, CENPM, EEF1A2, COL16A1, HDLBP, LGALS1, GPC1, NF2, ACTG1, CLDN4,
AP1M2, ENO1, TNNI3, PAFAH1B3, HSD17B4, CCNI, COL1A1, FOXS1, MDK, MYBL2, MYH9, SPEG, SNRPA, UBE2C, GAPDH, CNN1, LAMA5, PDXK, ACADVL, SSC4D, MXD3, KRT75, S100A2, TK1, FADS2,
RPLP0, CRABP2, LOC112694756, GSTM4, ACKR3, NUCKS1, FOXP1, DTYMK, HSP90AB1, PKM, PLCXD1, CD70, NIPSNAP1, MTHFD1, ADGRG1, IL18, ALDH3B1, JUND, MARCKSL1, CLPTM1L, CSDC2, SLC25A10, UQCC2, PCLAF, MOV10,
TUFM, TRIP6, HAPLN1, CHD4, FES, CCT7, PRPF8, STRA6, NEDD8, GPX1, NDUFV1, GADD45B, HCFC1R1, TMEM37, COMMD4, TLN1, UNC13D, MRPL30, HNRNPD, DBN1, ACAP3, FZD2, PTOV1, AP2M1, NDUFB10,
GAMT, NRDC, PTMA, TAGLN2, CD151, VIM, AP2A1, RAB7B, C12orf57, MMP24, CXCL14, RPS28, NES, CKAP4, GABARAP, MINDY4, CKB, RAB34, CLIC3, MCM3, C1QTNF12, RABAC1, NT5DC2, SERPINB6, GAS6,
PDZD2, RARG, TNNT1, UQCRC1, BMP4, TRIP10, SH3D19, RPS27L, GPR162, GLS2, CPA4, ENO2, IMPA2, NDUFA9, P3H1, DYSF, ID1, UBL4A, RBM3, C1QTNF2
